DYNC1H1
Homo sapiens, CM4AI KOLF21J CRISPRi Gene Perturbation Atlas, Harmonizome

Up-regulated genes (348):
DRC12, OR4D1, SSX3, DDX53, BACE1, FRMD7, SLCO4C1, HTR1B, MBD3L3, SHISA3, KCND2, GABRR1, CCND1, KCTD11, SNAPC2, SCRG1, CHRDL2, GARIN1A, C19orf84, SHANK3, SLC30A7, WNT4, LOC124904542, LGALS14, SPINK6,
VSTM2A, EGLN1, FERMT2, TLCD5, CFI, CFAP74, NDST3, CFAP53, ENTPD4, PXT1, PFN4, GLCE, SCGN, ENTPD3, C1orf53, GREM2, TMEM254, NDOR1, CEP83, CCDC42, CABYR, NDUFAF2, DKK2, RPS6KA2, NMUR1,
ELP2, AGBL1, LRRC26, CDSN, KLRB1, HTR6, CALN1, VSIR, CR2, DUSP29, PRPH2, TOMM20L, ABCA13, RANBP3L, APBB1IP, GOLGA8R, KIF17, RLN1, CPA5, GALR1, OR52P1, ATL3, PTDSS1, CELA2B, MFAP4,
DES, EPPIN, C4orf33, TP53TG5, CHRNA10, DNAL4, PLEKHN1, CPO, PRR19, TMPRSS4, C3orf18, SLC52A2, ZNF492, CSPG4, DGKH, MISP, FABP12, PPP1R27, MSC, KRTAP13-4, ZIC4, OXLD1, TARBP2, LRRIQ4, CELF1,
GRHL3, EFHB, ALDH9A1, BMX, PFKFB1, SAP30BP, RASA3, MYL10, ITIH2, BMP8B, DYRK4, ZNF468, OR2L2, TAPT1, NPFFR1, KRTAP27-1, RGPD4, CLDN18, FAM229A, ZAP70, C16orf54, PTPRN, KCNMB1, SLC25A47, RNPEPL1,
RGN, NFAM1, ENSA, SLC25A10, FCMR, THAP11, B9D2, FRAS1, MTMR6, DIO1, SLC13A5, KLHL4, KLHL6, ADGRG3, IRX5, CELF2, TEX101, GLTP, NRIP2, ZSWIM2, EXOG, SIT1, ZFP57, SPAAR, TDRD7,
CYP2F1, BBS12, GPR150, GOLGA6L4, CLEC20A, OR52N2, GALNT9, ABRAXAS1, LOC114841035, CPHXL2, ACSS2, INIP, NRXN3, VPS13B, FAM3B, CA9, EVL, PDS5A, ADGRG1, CLDN23, SLC14A1, POLE2, TNC, N4BP3, KLK6,
AMN, CEP295NL, PLET1, TMEM9, HRH4, CCR9, PIP4P1, NIBAN2, SLC46A2, SGPP2, CD248, UGT3A2, OR52E5, SLC28A2, ZNF276, GPBP1L1, GPR146, SLC6A18, TPH1, DECR2, GGTA1, PLA2G4D, ENKUR, NIPSNAP3B, CYB5R5,
BRINP2, POU4F1, LARS2, SHISA4, ULBP3, EPX, CD8A, ZNF583, LBHD1, CLCN1, DUSP15, MS4A10, IFFO1, KCNH4, MAP3K7, SERTAD3, CCDC15, YJU2B, NXPE1, AKR7L, TRIM58, SCAF1, SLMAP, CYB561D1, CAPS,
IL16, TNIP3, ADRA1A, CENPE, PEX12, ETV7, MINDY4B, NT5E, C7orf57, CCR4, AZIN1, BTNL2, SPDYE21, SP6, LRRC43, PRKCB, KCND3, ASCL5, GCSAM, TBX19, IRX4, KIF3C, PNOC, WTAP, SAPCD1,
ADAM18, RNFT2, LIMK2, CAMK1, ACP7, SCIN, AZGP1, RNF180, AXIN2, COL21A1, OGDHL, DNAJB14, ATAD3C, CSDC2, IGFBP7, CNTFR, NDUFA9, CNIH3, ACTG2, NRDC, NFE2, SV2B, HSD17B13, RNF17, TP63,
FSHR, VN1R1, DAP3, MYCT1, TDRD1, OFD1, DCST1, DCAF12L1, GOLPH3L, BCL11B, SPATA32, PRODH, MS4A13, PPP1R37, PADI3, CST6, ADM5, NEFL, DUSP9, ECT2L, FAR1, PIK3IP1, FAM180B, ZHX1, LCP1,
TNN, FGR, TBC1D13, DOP1B, NPIPB8, SLC6A20, SLC5A9, TAF9B, SPTBN5, KLHL41, NAT1, OPRD1, RSPH9, FAM53A, BTBD3, PYY, HIC1, CATSPER1, NLRC5, ACVRL1, BEAN1, BANK1, ERFL, FAM107B, QSER1,
CAGE1, MITF, GDAP1L1, ZDHHC2, GDA, STYXL1, C2CD2L, AMIGO2, HCST, UBE2L3, CD160, PREP, GJA9, GPRIN3, SEMG1, KLK13, HRC, ATG4A, PITX3, PMIS2, IRGM, CERKL, OR6B1
